Organism: Homo sapiens
Source: Harmonizome dataset LINCS L1000 CMAP Signatures of Differentially Expressed Genes for Small Molecules
Set type: small molecule perturbation
Association: gene-small molecule associations by differential expression of gene following small molecule perturbation
Measurement: gene expression by L1000 assay

Increased expression (124):
1060P11.3, ACKR3, ADGRG2, ANXA4, APOD, ARMCX1, BAX, BID, BTG2, CCNG1, CD55, CD74, CD9, CDKN1A, CFB, CFD, COLEC12, COX7A1, CPE, CXCL12, CYP4B1, DCN, DDB2, DES, DPP4,
EXOSC4, FAM13A, FAS, FAXDC2, FBLN1, FDXR, FILIP1L, FOXO4, FTH1, GAS1, GDF15, GJA1, GLRX, GMPR, GPX1, GPX3, GSN, GULP1, H1-2, H2AC6, H2BC12, H2BC12L, H2BC21, H2BC5, H3C10,
HBB, HLA-B, HLA-E, HOXB2, IFI27, IFI6, ISCU, ISG15, ITM2A, ITM2C, KIZ, LAMP2, LGALS1, LY96, MFAP5, MT1F, MUC1, MUC16, NEFH, NFIL3, NOX4, NPTX2, NR4A2, P4HTM, PAN2,
PBX1, PBXIP1, PDZK1IP1, PEX11A, PFDN5, PFKM, PLCB1, PLIN2, PNRC1, PRKCQ, PRNP, PROM1, PRSS8, RAB13, RABAC1, RABGAP1L, RAMP1, RARRES2, RASSF2, RFX5, RGS1, RGS2, RNASE1, RPS27L, RTN2,
S100A4, SALL2, SAT1, SELENBP1, SELENOP, SERPINF1, SESN1, SLC2A3, SLC6A8, SNCA, SNHG32, SPON2, SPRY1, TFPI2, TM7SF2, TMEM59, TOB1, TPM2, TRIM22, TSC22D3, TUBA1A, UQCRH, XIST, ZMAT3

Decreased expression (44):
AUTS2, BMP2, CALU, CCN1, CCNA2, CD24, CDC6, CHD7, COL4A2, CXCL1, DDC, DICER1, DKK1, EFHD1, ENPP2, EREG, F3, FOSL1, GINS2, HMGA2, IL1B, INHBA, ITGA6, KCNJ15, KLF6,
MCM10, MICAL2, MMP12, MYBL2, NRG1, NRIP3, PDLIM5, PODXL, POLE2, PPFIA1, PTX3, S100A2, SATB1, SERPINE1, SKP2, SLC25A13, TM4SF1, TPM4, YWHAE

Gene list: BRD-K46056750_AZD-7762_MCF10A_24_h_3.33_um
